Organism: Homo sapiens
Source: Harmonizome dataset LINCS L1000 CMAP Signatures of Differentially Expressed Genes for Small Molecules
Set type: small molecule perturbation
Association: gene-small molecule associations by differential expression of gene following small molecule perturbation
Measurement: gene expression by L1000 assay

Increased expression (105):
- 1060P11.3
- AKR1B10 (aldo-keto reductase family 1 member B10)
- ANXA10 (annexin A10)
- AREG (amphiregulin)
- ARHGEF2 (Rho/Rac guanine nucleotide exchange factor 2)
- ASNS (asparagine synthetase (glutamine-hydrolyzing))
- ATF3 (activating transcription factor 3)
- ATF4 (activating transcription factor 4)
- BCAS1 (brain enriched myelin associated protein 1)
- BLNK (B cell linker)
- BTG2 (BTG anti-proliferation factor 2)
- CARS1 (cysteinyl-tRNA synthetase 1)
- CBS (cystathionine beta-synthase)
- CD24 (CD24 molecule)
- CEBPG (CCAAT enhancer binding protein gamma)
- CHAC1 (ChaC glutathione specific gamma-glutamylcyclotransferase 1)
- CHIC2 (cysteine rich hydrophobic domain 2)
- CLIC4 (CLIC family member 4)
- COL9A3 (collagen type IX alpha 3 chain)
- COTL1 (coactosin like F-actin binding protein 1)
- CPD (carboxypeptidase D)
- CXCL1 (C-X-C motif chemokine ligand 1)
- CXCL2 (C-X-C motif chemokine ligand 2)
- CXCL3 (C-X-C motif chemokine ligand 3)
- CXCL8 (C-X-C motif chemokine ligand 8)
- DDIT3 (DNA damage inducible transcript 3)
- DDIT4 (DNA damage inducible transcript 4)
- DDX42 (DEAD-box helicase 42)
- DNAJB1 (DnaJ heat shock protein family (Hsp40) member B1)
- DNAJB9 (DnaJ heat shock protein family (Hsp40) member B9)
- DNAJC1 (DnaJ heat shock protein family (Hsp40) member C1)
- DNAJC12 (DnaJ heat shock protein family (Hsp40) member C12)
- DSP (desmoplakin)
- EEF1A2 (eukaryotic translation elongation factor 1 alpha 2)
- EGR1 (early growth response 1)
- EIF4EBP1 (eukaryotic translation initiation factor 4E binding protein 1)
- EIF5 (eukaryotic translation initiation factor 5)
- ELF3 (E74 like ETS transcription factor 3)
- FOLR1 (folate receptor alpha)
- FTH1 (ferritin heavy chain 1)
- GADD45A (growth arrest and DNA damage inducible alpha)
- GARS1 (glycyl-tRNA synthetase 1)
- GFPT1 (glutamine--fructose-6-phosphate transaminase 1)
- GNAI1 (G protein subunit alpha i1)
- GNAS (GNAS complex locus)
- GPM6B (glycoprotein M6B)
- GRB10 (growth factor receptor bound protein 10)
- GTPBP2 (GTP binding protein 2)
- HERPUD1 (homocysteine inducible ER protein with ubiquitin like domain 1)
- HMGCS2 (3-hydroxy-3-methylglutaryl-CoA synthase 2)
- HMOX1 (heme oxygenase 1)
- HSPA13 (heat shock protein family A (Hsp70) member 13)
- ICAM1 (intercellular adhesion molecule 1)
- IER3 (immediate early response 3)
- IFNGR1 (interferon gamma receptor 1)
- IFRD1 (interferon related developmental regulator 1)
- IGHD (immunoglobulin heavy constant delta)
- IGKC (immunoglobulin kappa constant)
- IGKV4-1 (immunoglobulin kappa variable 4-1)
- IL6 (interleukin 6)
- JMJD6 (jumonji domain containing 6, arginine demethylase and lysine hydroxylase)
- JUN (Jun proto-oncogene, AP-1 transcription factor subunit)
- JUNB (JunB proto-oncogene, AP-1 transcription factor subunit)
- KIF5C (kinesin family member 5C)
- LAGE3 (L antigen family member 3)
- LEFTY1 (left-right determination factor 1)
- MAP1B (microtubule associated protein 1B)
- MAP7 (microtubule associated protein 7)
- MICALL1 (MICAL like 1)
- MTHFD2 (methylenetetrahydrofolate dehydrogenase (NADP+ dependent) 2, methenyltetrahydrofolate cyclohydrolase)
- MYC (MYC proto-oncogene, bHLH transcription factor)
- NEBL (nebulette)
- NEFL (neurofilament light chain)
- NRIP1 (nuclear receptor interacting protein 1)
- NTRK2 (neurotrophic receptor tyrosine kinase 2)
- PCK2 (phosphoenolpyruvate carboxykinase 2, mitochondrial)
- PDCD4 (programmed cell death 4)
- PDLIM1 (PDZ and LIM domain 1)
- PHGDH (phosphoglycerate dehydrogenase)
- PKD1P1 (polycystin 1, transient receptor potential channel interacting pseudogene 1)
- PPP1R15A (protein phosphatase 1 regulatory subunit 15A)
- PSAT1 (phosphoserine aminotransferase 1)
- RIPK2 (receptor interacting serine/threonine kinase 2)
- S100P (S100 calcium binding protein P)
- SARS1 (seryl-tRNA synthetase 1)
- SEL1L3 (SEL1L family member 3)
- SHMT2 (serine hydroxymethyltransferase 2)
- SLC1A4 (solute carrier family 1 member 4)
- SLC3A2 (solute carrier family 3 member 2)
- SLC7A1 (solute carrier family 7 member 1)
- SLC7A11 (solute carrier family 7 member 11)
- SLC7A5 (solute carrier family 7 member 5)
- SPINK1 (serine peptidase inhibitor Kazal type 1)
- STC2 (stanniocalcin 2)
- TARS1 (threonyl-tRNA synthetase 1)
- TMEM243 (transmembrane protein 243)
- TNFAIP6 (TNF alpha induced protein 6)
- TRIB3 (tribbles pseudokinase 3)
- TUFT1 (tuftelin 1)
- UPP1 (uridine phosphorylase 1)
- VAV3 (vav guanine nucleotide exchange factor 3)
- WTAP (WT1 associated protein)
- XBP1 (X-box binding protein 1)
- XPOT (exportin for tRNA)
- YARS1 (tyrosyl-tRNA synthetase 1)

Decreased expression (64):
ABCA1, APOA2, ARL4C, B3GNT1, CAV1, CCND1, CD1E, CD8A, CDC20, CDH11, CELF2, CLIC5, CNN3, COLEC12, CTSZ, DEPP1, DLGAP5, EFNB2, FAP, FBLN1, FBXO21, FDPS, FST, FXYD3, FZD7,
GAS1, GLUL, HMGB3, IFIH1, IFIT1, IKZF1, IRS1, IRS2, LAPTM4B, LBH, LDOC1, LTBP1, LYPD1, MRPS16, MSMO1, MT1E, MT2A, MTERF3, MYBL1, NREP, NSDHL, NUSAP1, P4HA1, POSTN, PSMD2,
PXDN, RBP1, RIPOR2, RRM2, S100A8, SNCA, SPP1, SYBU, TMEM158, TRIB2, TSPYL5, TUBA1A, TXNIP, VGLL4

Gene list: BRD-K25737009_-666_OV7_6.0_h_40.0_um
